Organism: Homo sapiens
Source: Enrichr library L1000 Kinase and GPCR Perturbations
Set type: genes differentially expressed after knockdown, knockout, mutation or overexpression of the named gene
Resource: https://clue.io/

Up-regulated or higher (300):
AAGAB, ABCA6, ABHD18, ABL2, ACTR5, ADARB2, ADD2, ADORA3, AGPAT4, AKAP10, AKAP8L, AMELX, ARFGEF2, ASMTL-AS1, ATP6AP2, AVPI1, AVPR1A, AVPR1B, BCL2L11, BCO1, BRINP2, BTF3, BTNL3, C10orf88, C11ORF48,
C1orf159, C3orf36, CACNA1B, CADPS, CBFA2T3, CCDC186, CCDC40, CCDC82, CCDC90B, CCDC93, CCIN, CCR6, CCT8L2, CCZ1B, CD300A, CDK7, CELP, CEP290, CEP41, CHPF, CNNM2, CNOT4, COL19A1, COL8A2, COPE,
CRCP, CSF3, CSHL1, CSTB, CXCL2, CYP17A1, CYP2R1, CYTH1, DCAF13, DDB1, DHRS7, DHX29, DMXL2, DNAJC28, DOC2A, DRD2, DUSP13B, DUSP4, E2F3, EEA1, EFCAB6, EIF3M, EN1, ERCC8, EWSR1,
EXOSC1, FAM106A, FAM120A, FAM182A, FAM66D, FBXO22, FKBP10, FLAD1, FLJ20712, FNDC11, FNDC8, FOXB1, FOXH1, FOXN1, GABRG3, GAK, GFOD1, GH2, GJA9, GLRA3, GMEB1, GMIP, GPR75, GPR85, GRAP,
H2AC15, H2BC17, H4C7, HAP1, HDAC3, HDLBP, HECW1, HEPH, HLA-DOA, HNRNPA1, HNRNPA2B1, HOXA6, HOXB8, HOXD12, HRC, HRH2, HRH4, HSPA13, ICOSLG, IL12A, IL6, IRGC, KCNG2, KCNJ6, KCNK2,
KCNK5, KCNV1, KIN, KLF12, KLHDC10, KLHL1, KLHL21, KPNA5, KRT5, KRTAP1-1, L3MBTL1, LINC01558, LOC100130741, LOC100505960, LOC730227, LRRC3, LY6G6E, LZTS1, MAGOH2P, MAMLD1, MAP7D3, MAPKAPK5-AS1, MAST1, MAU2, MBD1,
MBTD1, MCTP1, MIP, MLLT10, MRGBP, MRPS11, MS4A5, MT1X, MYCNOS, MYH3, MYL4, NACA2, NAG18, NECAB2, NEK1, NEUROG2, NFIC, NLE1, NPEPL1, NPVF, NR2C1, NUCB2, NUP62CL, NYX, OR2B6,
OR2J2, OR7A17, OR7C1, OR7E156P, OR7E24, OTUD4, PCDH11X, PCDHGA9, PDPN, PEX16, PFDN6, PHF21A, PIWIL2, PLEKHA6, PODNL1, POU3F3, PPEF2, PPIA, PPP1R12A, PRDM4, PROP1, PRPF18, PRPS1L1, PSG1, R3HCC1L,
RAB35, RABL3, RAD17, RAG1, RASAL1, RASSF8, RBMXL2, RBX1, REPS1, RERE, RHEB, RIMS2, RNF113A, RPL10, RPL23A, RPL23AP7, RPL29, RPL30, RPL32, RPL35A, RPL4, RPL7, RPP30, RPS3A, RPS4X,
RSPH6A, RSRC2, RUNDC3A, RUNX2, SDHD, SEMA6A, SENP3, SH3PXD2A, SHC3, SIK3, SLC49A3, SLC4A1AP, SLC68A1, SMC5, SMIM14, SMIM2, SNHG32, SNRPD2, SNTG2, SOX5, SP3P, SP4, SPAM1, SQOR, SRI,
SSTR4, ST8SIA1, ST8SIA3, STIP1, STYXL1, SUPT7L, SYNGR4, SZT2, TACR2, TAS2R10, TAS2R9, TCF12, TEX15, THSD7A, TLX3, TMEM222, TMEM38B, TNR, TPT1, TRAV8-3, TRMT1, TRPC6, TRRAP, TULP4, UBA52,
UCP1, UNC119, UTF1, UTP6, VPS53, WNT11, XIAP, XRCC6, ZBTB33, ZBTB7A, ZDHHC17, ZFHX2, ZNF225, ZNF302, ZNF335, ZNF33B, ZNF37BP, ZNF480, ZNF518A, ZNF576, ZNF613, ZNF614, ZNF76, ZNRF4, ZSCAN9

Down-regulated or lower (300):
VDAC1, GTF2A1, TUBA1A, SLC52A1, LRRC37BP1, GP5, CAMK2A, GSN-AS1, NUP85, PLEKHM2, S100A13, VGLL4, LRCH1, TOR1AIP1, DUSP3, ARHGEF11, DTX3, HSD3B1, NEDD9, SERPINE1, ZFC3H1, TYMS, GSK3A, C1orf115, CYP2D6,
TNFAIP3, ARHGDIA, WNT16, SH3BGRL3, SLC19A4P, ATF6B, ZIC4, GAS2L1, PRKAB1, CDC42, IFT22, POLR2D, HMGA2, KIF1C, ECHDC3, SPDEF, YBX2, BTBD2, SPTAN1, LARGE1, TYW2, GLP2R, SPATA6L, SYDE1, ALX3,
GSTM4, ADGRB2, TFIP11, MRE11, KRT37, ACTR1B, ZZEF1, RNH1, ADGRF1, TBC1D13, CHRDL1, PACSIN3, CUTA, SMARCC1, HOXD10, KIF4A, BCL9, NOL3, USP22, CHRNA2, CNTNAP1, PCM1, TRIM10, TIMELESS, TBC1D31,
TUG1, TAPBP, PHTF2, IPPK, RFPL2, EIF2AK2, CLN5, MEGF9, PBOV1, AGFG2, MEIS3P1, CDC6, AREL1, TNFSF14, GAPDH, FOXRED2, B3GAT3, TADA3, RHBDL1, KALRN, MUC3A, AKAP7, SMARCD2, KRT33A, CACNG5,
DGKQ, CDCA3, PPP2R3C, UBE4A, CA5A, PCDHA3, PTPRN, MBOAT7, CEP350, DENND6B, WDR4, AIRE, CENPO, KHDRBS1, DCLK2, PTPRS, DAG1, MCMBP, BRS3, APPBP2, RHO, NCAPH2, WNT8B, CZIB, PFKL,
ARHGEF3, EPM2AIP1, PDE6A, PIP5K1C, SGCA, EIF3E, CTDSPL, GFM1, DHX30, VAMP7, NFE2L2, PSRC1, TMEM109, RNF216, OPRD1, LPAR1, KAT6A, GMFG, FZR1, STK16, GPX4, OGG1, C1orf174, ZFHX3, TAS2R4,
CRACDL, FOLH1, TM7SF3, ASF1B, PRRG4, MGAT4B, CRELD1, SOD1, KRT18, SARDH, LGALS9, LOC57399, MYBBP1A, WWC3, PTPN6, RHOC, WDR70, TBC1D29P, IGHG1, TRIM15, PSMD7, DSCC1, F2RL3, POLD1, TLE5,
INTS5, MSI1, EPO, MTMR6, SEC62, CARM1, KNOP1, DOHH, OR1F2P, PCYT1B, ELK4, OR2S2, KIF15, TTC12, SLC5A2, MIR600HG, KIR3DX1, PCIF1, KLK15, TMEM184C, PSPN, ZNF3, DGCR8, PVT1, DGCR5,
PDHB, ADAMTS8, ADCY7, FGA, C13ORF41, LOC157627, SERPING1, SIGLEC8, GNAT3, FOXN3-AS2, NCR3, FOXN3, RCE1, TLX2, CTSD, RBBP9, PLEKHG6, MCM3AP, PGRMC1, SLC2A9, CNOT1, MIA2, PRSS3, TSPAN14, NOL4,
SIX5, LTA, PBRM1, VEZT, F2RL2, CUL5, RTEL1, TELO2, PARD6A, EGLN1, MEX3D, FADS2, ABCB6, RPS6KA4, P2RX3, CUL4B, YWHAH-AS1, TNFSF12, LUC7L2, ELK1, EEF1G, LTBP3, MATK, CRYGC, LOC51145,
HYAL2, KIF11, DCTN4, NXPH4, PCSK2, AKAP5, TP53AIP1, CRYGB, SDC1, ONECUT1, NPDC1, NOL9, ADAM30, RWDD2B, TTTY2, NCAN, PCID2, GSTK1, GUCA1B, REEP5, GABARAPL3, LSM3, GAMT, KIF5C, SCLY,
ERP29, ZYX, SLC52A2, POU3F4, AGAP2, SEPTIN11, ARPC1B, COL9A1, CD22, TRIM24, MBD3, MASP1, PAIP1, ADCY3, TRGV5, UBE3C, PPP2R5E, PSMC3IP, SNTB2, ZNF639, CCDC144A, LILRP2, USP21, ZNF221, MYEF2

Set: RET knockdown 96h MCF7
